# SLC18A3

Organism: Homo sapiens
Source: Harmonizome dataset LINCS L1000 CMAP CRISPR Knockout Consensus Signatures
Set type: gene perturbation
Association: gene-gene associations by differential expression of gene A following perturbation of gene B
Measurement: gene expression by L1000 assay

solute carrier family 18 (vesicular acetylcholine transporter), member 3. This gene is a member of the vesicular amine transporter family. The encoded transmembrane protein transports acetylcholine into secretory vesicles for release into the extracellular space. Acetylcholine transport utilizes a proton gradient established by a vacuolar ATPase. This gene is located within the first intron of the choline acetyltransferase gene. [provided by RefSeq, Jul 2008] (NCBI Entrez Gene Database, 6572)

Increased expression (250):
HSPB1, CXCL12, SFRP1, LTF, S100A9, HBB, DLK1, PITX3, SPARC, DEFA4, NTS, S100A8, LRRC17, S100P, MDFIC, CD48, ITM2A, IFITM1, IGFBP2, GJA1, ID3, SRPX, FAM171A1, GPM6B, NME4,
ADD3, AK4, ANXA6, SCNN1A, ANO10, TCN1, LCN2, COX7B, RARRES1, CCNG1, FAM162A, OLFML3, PRG2, CTSG, HK1, PEG3, EFEMP1, RNASE6, BAMBI, CSGALNACT1, ID1, CEACAM6, NR2F2, CA12, CLDN8,
RNF144A, MARCKS, RAD23B, LAGE3, CETN2, PLPP1, MLF1, ARID4A, HPGD, NDUFA7, SRGN, RGS1, LXN, LPAR6, DLGAP5, SELL, TNNT1, PBX1, NDUFS4, UCHL1, ITGAE, RNASE1, UGCG, MDK, KRCC1,
DAXX, NRN1, XIC, BCL11A, NUSAP1, VCAN, ARHGAP15, CD200, PTTG1, PADI2, TSPAN31, DCXR, CLC, CD320, AKT3, SLIRP, TSPAN7, MPO, GTF2H5, FZD6, STOM, TMEM50B, ERAP2, RPL26L1, SYNGR3,
PRKAR2B, GYPC, CKS2, POLE2, MYL6B, FXYD3, BPI, CYBRD1, GNAI1, CEACAM8, QPRT, COL5A2, RGS10, MMP9, LSM7, ATRAID, WASHC3, NUP37, MT1E, IL2RG, AREG, HMGCR, PTPRN2, S100A7, CHKB,
AGR2, FKBP1B, FCGBP, HSD11B2, ERLIN2, FGFR4, FCN1, CD59, GNG7, UFSP2, CST7, IKBKE, UGP2, FAR2, ARL3, NDUFB5, LYVE1, SEC23A, MT1X, GUCY2C, DNASE1L3, SPINT2, MS4A3, PIN1, COMMD8,
DLST, MGP, R3HDM2, BIRC3, MAD2L1, COPS4, MRPL17, DNMT3B, RPS5, KYAT3, FGF13, CAMP, IFT52, STX8, HEXB, ARHGEF6, IKZF1, LEFTY1, THBD, SERPINE2, HLA-DOB, PAN2, COX7A2L, METRN, JCHAIN,
IGFBP5, CNN3, CNIH1, NDUFA3, HDDC2, NDN, LRRN3, IL6ST, HIGD1A, COX5B, ELANE, NCOA1, HSDL2, TSPAN13, AOC1, TXNDC9, DIAPH2, DHRS3, CEP15, PEX3, HPF1, NDUFAB1, CENPU, RPP40, LY86,
PDGFRA, LAMC1, CAV2, F2RL1, LIPT1, MGST3, TFPI, ASH2L, HSBP1, GGH, CSRP3, RNASE2, ARG1, JAM3, GSTO1, CDK1, TBC1D4, PPP3CB, SNRPG, EAPP, SERPINB9, CDC42, ALOX5AP, ID4, SUCLG1,
MT1G, CARMIL1, PLBD1, B3GNT2, ADI1, LSM3, IDH2, CAV1, MMP8, RLIG1, GPR183, CAVIN2, RPA3, CYFIP1, ACAT2, SRC, RPS6KA2, RNASET2, TIMM8B, PRKD3, ATP6V1D, RPL36, COX7A1, CTSS, CDH1

Decreased expression (250):
ADO, CHAC1, EGR2, KRT17, MMP1, TXLNA, KRT14, HSPA1A, SPINK1, CASP7, SLC38A1, CD40, TLN1, TSPAN8, ASS1, RXYLT1, CX3CR1, AGAP1, EGR1, TLR4, MARCHF6, CYP26B1, KRT7, CD55, YBX3,
MAOB, MET, PLAAT3, SV2B, ASNS, SKIC2, TNFRSF10B, NCOA3, HNMT, PTPRE, ZCCHC2, RETREG2, MED13, S100A2, EIF6, KRAS, LAMB3, TIMM22, DNAJA1, RNF128, SH3BP4, ADGRG2, CP, APLP2, TIMP1,
SOX9, AKAP8, DDAH1, CCDC86, ALB, HMGCS1, BRD2, XPO7, AMDHD2, ZDHHC6, GOLPH3, GSTT1, CCN3, NIT1, DKK2, SQSTM1, SLC1A3, BRD4, HSD17B2, C4BPB, MGAT4B, AGRN, WARS1, DNAJB2, TRIO,
SLC20A1, ARNT2, H2BC12, SLC7A11, GLA, PLEKHM1, SLC16A6, PERP, DDX21, CPS1, CDIPT, NUAK1, CHI3L1, SLCO3A1, CEBPB, CLCN4, IL11, DYNC1LI2, KDM5D, NVL, EXT1, IPO13, CDC34, TYMP, CST4,
FAM13B, A2M, CST1, RABGGTB, INPP4B, NARS1, ZNF83, ZIC1, SPRY4, NOP2, CYP2C8, RGS5, GADD45A, RPS4Y1, SHTN1, TMPRSS4, CFB, ZBTB35, TENT4A, INPP5A, EHD3, SHC1, PICALM, PFKP, CD1E,
BYSL, LY6E, NEAT1, AKAP8L, CTSA, EIF1AY, DHRS2, PRRC2C, RECQL, MBL2, CCL18, MICALL2, CTSZ, STIP1, TGFA, ST18, SPEN, SERPINI1, TARS1, OGT, MTCL1, GBA1LP, CNPY3, HOMER2, SLC33A1,
NXF1, AHNAK2, OSBPL10, DHX32, TFAP2A, DGCR8, AQP3, EPHA2, TRIB3, UBE2Q1, RTN4, ARHGEF18, CD44, IRAK1, TJAP1, FEN1, TACSTD2, ATF4, SDCBP, EIF5B, DDX3Y, CHD4, DUSP10, SEC14L1, NR4A2,
CASP2, AGT, FRS2, CHMP4A, SDHA, SDC4, ANXA10, NAPA, SWAP70, FNBP1, TMEM176B, HSPA6, FADS3, SEL1L3, PKD1P1, TES, ORC1, CALR, EPB41L3, TLK2, SIRPA, ICE1, PPFIA1, SOS1, NKX3-1,
CD1B, UBR4, SNAP25, OSBPL3, AIM2, LPCAT1, CXADR, NECTIN3, SLC35D1, PON1, ZNF804A, TM4SF4, CSK, TMEM259, KRT18, RBM41, SERPINA5, L1CAM, SPRED2, PTP4A3, SPHK1, FARSA, APOL2, PAPSS2, PHIP,
KCTD14, SLC25A1, PPP4R3A, TFPI2, FCER2, EIF3B, MCAM, WNK1, ADGRE2, PLXND1, VTCN1, NKX2-2, MYC, MXRA5, BGN, WDR7, YRDC, PCDH17, KMT5B, GTPBP2, SDHAP1, KIF5B, CXCR4, IGF2R, PEG10

Link: https://ncbi.nlm.nih.gov/gene/6572
